Gene list: SOX18
Species: Homo sapiens
Database: Harmonizome dataset CM4AI KOLF21J CRISPRi Gene Perturbation Atlas
Description: SRY (sex determining region Y)-box 18. This gene encodes a member of the SOX (SRY-related HMG-box) family of transcription factors involved in the regulation of embryonic development and in the determination of the cell fate. The encoded protein may act as a transcriptional regulator after forming a protein complex with other proteins. This protein plays a role in hair, blood vessel, and lymphatic vessel development. Mutations in this gene have been associated with recessive and dominant forms of hypotrichosis-lymphedema-telangiectasia. [provided by RefSeq, Jul 2008] (NCBI Entrez Gene Database, 54345)
Set type: gene perturbation
Association: gene-gene perturbation associations by differential expression of gene A following perturbation of gene B
Measurement: gene expression by RNA-seq

Increased expression (215):
HPCAL4 SGCG RGCC RASGRP3 NPNT MYBPC3 ASCL2 PRR11 NOX3 HTR4 CST1 ANXA8 ZMYND12 ZNF597 MEP1B KLHL34 BSX TMC3 MYO1A LOXHD1 SPEGNB DNAAF6 RIIAD1 ORM2 TNS4
NWD1 CYP4A22 RGPD5 TRIM15 MUC6 PRICKLE4 PLIN1 CD68 NPPB DNAJC5B CRX DUXA UROC1 DLX4 SCGN PDIA2 CELA1 SUSD2 FLI1 MFAP4 SSTR5 SULT1A4 UCP3 SGPP2 SLC28A2
KCNE1 AZGP1 RRAD TNNI1 OR10A4 MAGED4 RAX PTGER2 LRRD1 CSNK2A2IP SPRR2F TMPRSS7 TMPRSS4 TTR FCMR GRAP TBX10 F5 HBG2 SQOR PLAAT4 TEKTL1 LOC124902436 CTXND1 OR52P1
PPDPFL CFAP97D1 CABCOCO1 CCDC187 SLC22A8 ASZ1 MTNR1B DTHD1 NKX2-5 PCDHA8 AZI2 CYP26C1 GJA9 CST11 VIT IRF5 TNFRSF14 COX8C TIMD4 IL1R2 OR10K2 CNTFR ZNF257 ULBP1 OR8D4
PDE6A TEX38 OR3A3 OR3A1 PHOSPHO1 NGB SLC13A1 GP5 EHF FATE1 PRSS55 MAPK11 TMEM45B PIK3R6 TRPM8 LAMP5 NOS2 MLC1 GLT6D1 POTEJ POU1F1 TDRD10 NPFFR1 ZC3H11D FGB
ARL13A DMRT1 POU4F2 ETV3L CNGB1 DRC7 CDCA2 TEX12 FIBIN TTC9B C22orf42 ALOXE3 BCO1 ISL1 IL1A CDRT15L2 PHACTR3 CALR3 LPA MUC22 TREML1 RPEL1 IRX4 ABCA6 CD3G
SMCO1 C5orf46 RBP4 GRM6 TLDC2 LPO TCN1 TRAF3IP3 LANCL3 SPHK1 TGM5 PLA2G1B SETSIP VENTX LDB1 MAP4K4 LTB4R2 GGA2 GALNS SMAD7 DCAF12L2 MOSPD3 ZNF816 SLC24A2 RNF8
RP1 HACD4 SON ISG20 MAP2K5-DT MPC2 ETFB NUDT6 SLC25A1 NAA35 TMEM87A PRMT5 CDK7 GSN SIRT3 KBTBD11 RAP2A PSMG4 NDUFAB1 FBXO25 SREK1 GGT7 NAA38 EIF2AK4 CTIF
NOL7 HIVEP3 HCFC1R1 KIF20B GOLGA7 UVSSA STAT2 TRIM59 SMIM24 ABHD18 P3H2 GRPEL1 MGAT5 PEX19 CXXC4

Decreased expression (108):
EOLA2, ETV1, EFNA1, ABCG8, UPK3B, ATF4, NRG1, GRM1, TUBA8, ACTR6, SLC25A35, ACTL6B, PMPCA, HSD17B10, DGCR6, TMEM86B, C9orf152, GMFG, LY6G5C, NELL1, GPR179, C2CD2L, HCST, SLC39A5, ATP1B3,
IL6ST-DT, GGTA1, GOLGA6L10, C1orf87, ATP13A4, OR2A7, SMOC1, CFHR3, SLC6A1, NXPH3, CYB561D1, NCF2, AIFM3, C6orf58, SPMIP10, LY6G6C, SV2B, WFDC8, ALDH3B1, GRIN3B, KLK14, OCM, ZNHIT1, RANBP3L, LDLRAD2,
ADCY4, BATF2, PLA2G2C, MTCH2, HAPLN4, FGF11, CUL4A, ANKRD35, KLRG2, THUMPD1, ZFP36L1, NUDCD1, INTS15, ZBBX, TMEM132D, SEMA5B, RPL3, COX19, ZFP90, PPME1, RGS17, GPER1, RAPGEF5, CHST10, TLL1,
CGGBP1, DCAF12L1, LSS, NRXN3, DNAH6, RNF168, RBM12B, HLA-A, CHID1, MTM1, RSPH14, CPNE5, ECSIT, C1orf202, ARID3A, RALBP1, RBP1, FERMT1, EXOSC4, SPMIP4, SGO1, POLM, GTF2IRD2B, GPX1, MSMP,
CDC37, ZNF510, HINFP, MOB4, NSD1, BMP2K, HNRNPLL, ENOSF1
